# CPC003 HA1E 6H-ethyl-beta-carboline-3-carboxylate-10.0

Organism: Homo sapiens
Source: Enrichr library LINCS L1000 Chem Pert
Set type: genes differentially expressed after treatment with a drug or compound
Resource: https://clue.io/

Up-regulated or higher (101):
ADCY9, AFF1, APEH, ARHGEF4, ATN1, BAG3, BRD3OS, CACNA1I, CAPG, CDC14B, CDH3, CEP76, CHCHD7, CLCNKB, CLIP1, COX7A2, COX7B, CPD, CRK, CYP2E1, DPF2, ENDOU, FAM234B, FERMT2, GAL,
GCLC, HFE, HTR3A, HTR5A, HUNK, HUS1, HYAL4, IFT122, IFT81, IGKC, IL12A, IL16, IL6ST, INO80B, INTS9, IREB2, IRF1, ITCH, ITGA2B, ITGA4, ITPR1, JAG1, KCNJ12, KCNS3, KRT31,
KRT4, L1CAM, LILRB3, LOC145678, LOX, MACF1, MSX1, MTA1, MTERF4, NCR1, NPAS1, NPAT, NPDC1, NPEPL1, NPTN, NR4A1, OGFOD1, OGT, OPRPN, OSBPL7, OTOF, PARM1, PGAM1, PKLR, PLPBP,
POLR2I, PPIA, PPP2R5D, PRNP, PRSS23, PSD4, PSMD10, PTMA, REEP4, RPS6KB1, SERPINA6, SYNRG, TAF6, TAPBPL, TGM2, TGM3, TMEM161A, TMPRSS3, TXNRD1, UBR7, WFDC8, WNT7A, WSB2, ZCCHC24, ZNF10,
ZNF83

Down-regulated or lower (85):
- ABCF3 (ATP binding cassette subfamily F member 3)
- ACSBG1 (acyl-CoA synthetase bubblegum family member 1)
- ADCY2 (adenylate cyclase 2)
- AHNAK (AHNAK nucleoprotein)
- AIMP2 (aminoacyl tRNA synthetase complex interacting multifunctional protein 2)
- AP1M2 (adaptor related protein complex 1 subunit mu 2)
- APBB2 (amyloid beta precursor protein binding family B member 2)
- ARHGAP15 (Rho GTPase activating protein 15)
- ARHGAP28 (Rho GTPase activating protein 28)
- ARPP19 (cAMP regulated phosphoprotein 19)
- ATP5PO (ATP synthase peripheral stalk subunit OSCP)
- B4GALT7 (beta-1,4-galactosyltransferase 7)
- BCL7A (BAF chromatin remodeling complex subunit BCL7A)
- BCLAF1 (BCL2 associated transcription factor 1)
- BCR (BCR activator of RhoGEF and GTPase)
- BMP2K (BMP2 inducible kinase)
- BRD4 (bromodomain containing 4)
- BTBD3 (BTB domain containing 3)
- BTC (betacellulin)
- BUB1 (BUB1 mitotic checkpoint serine/threonine kinase)
- BUB1B (BUB1 mitotic checkpoint serine/threonine kinase B)
- CA12 (carbonic anhydrase 12)
- CASP2 (caspase 2)
- CCDC81 (coiled-coil domain containing 81)
- CCHCR1 (coiled-coil alpha-helical rod protein 1)
- CCL5 (C-C motif chemokine ligand 5)
- CDK19 (cyclin dependent kinase 19)
- CELSR3 (cadherin EGF LAG seven-pass G-type receptor 3)
- CENPM (centromere protein M)
- CFLAR (CASP8 and FADD like apoptosis regulator)
- CHD7 (chromodomain helicase DNA binding protein 7)
- CHEK1 (checkpoint kinase 1)
- CHRNG (cholinergic receptor nicotinic gamma subunit)
- CIB2 (calcium and integrin binding family member 2)
- CLDN14 (claudin 14)
- COL8A1 (collagen type VIII alpha 1 chain)
- COLGALT2 (collagen beta(1-O)galactosyltransferase 2)
- COQ8A (coenzyme Q8A)
- CORIN (corin, serine peptidase)
- CPS1 (carbamoyl-phosphate synthase 1)
- CPS1-IT1 (CPS1 intronic transcript 1)
- CREB3L1 (cAMP responsive element binding protein 3 like 1)
- CREBBP (CREB binding lysine acetyltransferase)
- CRHR2 (corticotropin releasing hormone receptor 2)
- CSH1 (chorionic somatomammotropin hormone 1)
- CSTF1 (cleavage stimulation factor subunit 1)
- DAG1 (dystroglycan 1)
- DDR1 (discoidin domain receptor tyrosine kinase 1)
- DEPDC5 (DEP domain containing 5, GATOR1 subcomplex subunit)
- DHRS2 (dehydrogenase/reductase 2)
- DOCK2 (dedicator of cytokinesis 2)
- DOCK6 (dedicator of cytokinesis 6)
- DOK4 (docking protein 4)
- DPT (dermatopontin)
- EDN2 (endothelin 2)
- EGR1 (early growth response 1)
- EHMT1 (euchromatic histone lysine methyltransferase 1)
- ELOC (elongin C)
- ESS2 (ess-2 spliceosome associated protein)
- EWSR1 (EWS RNA binding protein 1)
- GATA3 (GATA binding protein 3)
- GDI2 (GDP dissociation inhibitor 2)
- GORASP2 (golgi reassembly stacking protein 2)
- GPATCH8 (G-patch domain containing 8)
- GUCY1B1 (guanylate cyclase 1 soluble subunit beta 1)
- HEBP1 (heme binding protein 1)
- HLA-DMA (major histocompatibility complex, class II, DM alpha)
- HNRNPH2 (heterogeneous nuclear ribonucleoprotein H2)
- KDELR2 (KDEL endoplasmic reticulum protein retention receptor 2)
- KYAT3 (kynurenine aminotransferase 3)
- NIPSNAP1 (nipsnap homolog 1)
- NTRK2 (neurotrophic receptor tyrosine kinase 2)
- PPIG (peptidylprolyl isomerase G)
- PRKACA (protein kinase cAMP-activated catalytic subunit alpha)
- PSMC3IP (PSMC3 interacting protein)
- PSME3IP1 (proteasome activator subunit 3 interacting protein 1)
- PTK2B (protein tyrosine kinase 2 beta)
- REX1BD (required for excision 1-B domain containing)
- RFNG (RFNG O-fucosylpeptide 3-beta-N-acetylglucosaminyltransferase)
- RRN3 (RNA polymerase I transcription factor RRN3)
- SDHB (succinate dehydrogenase complex iron sulfur subunit B)
- SLC39A4 (solute carrier family 39 member 4)
- SMAD3 (SMAD family member 3)
- TMED10 (transmembrane p24 trafficking protein 10)
- VPS28 (VPS28 subunit of ESCRT-I)
